Set: LJP005 HS578T 24H-CGP-60474-0.04
Species: Homo sapiens
Database: Enrichr library LINCS L1000 Chem Pert
Set type: genes differentially expressed after treatment with a drug or compound
Resource: https://clue.io/

Up-regulated or higher (59):
DKK1 H2BC5 ADD3 PPIF HOOK2 TRIB2 CRABP1 SCG5 CCND1 CD44 AKR1B10 C2CD2 MRPS16 H2BC6 TFPI2 SIDT2 ZNF451 SERPINE2 SLC16A3 FMO1 LTF TMED2 SIRPA ID1 COASY
PTGS1 PDXK H2BC8 HOXA5 ARL4C EPHX1 TRAPPC6A SLC37A4 H2BC12L AK4 EVI2A ST6GALNAC2 CHST15 H2BC9 LRRC59 RBP4 HSPA6 SLC1A1 CST1 PRSS2 GPI MCOLN1 DUSP6 FOSL1 CLDN10
UGT2B28 ADGRG2 TMEM158 PRKACB NSMF PRR7 GFUS H2BC12 H2AC6

Down-regulated or lower (67):
JUP MAPK6 RGS1 TCIM TPM1 ADI1 AZGP1 MCAM ACP3 MMP9 PSD3 GABPB1 IGSF3 THSD7A ZBTB18 ATF1 CYTH1 CDK14 NES FDFT1 WNT5A PFDN4 HLA-DQA1 SLC19A2 CEP15
GTPBP8 NAT1 MTSS1 CD24 DEPTOR COL14A1 PDLIM5 TPM4 LANCL2 HBB CELF2 CCL19 ENPP2 COXFA4 ADGRL2 DCN TGFBR3 ID4 PLAAT3 CD55 ATP1B1 TCF4 PTN LDLR DUSP14
CCR7 BMERB1 GLO1 ASNS ATF5 SPON2 CCNG2 ITPR1 HMBOX1 GAS1 BAMBI ENSA MID1 CHMP4A SDC2 TMSB15A TNC
